Organism: Homo sapiens
Source: Enrichr library LINCS L1000 Chem Pert
Set type: genes differentially expressed after treatment with a drug or compound
Resource: https://clue.io/

Up-regulated or higher (144):
EPHA3, STMN2, CPT1A, TPP1, IFI6, TM7SF2, AHNAK, SELENOP, APOD, HSPA12A, ARL6IP5, ARHGEF3, AGR2, NDRG3, DOK4, RND3, HSD17B11, NPY1R, TSPAN4, TXNIP, S100A11, CHST12, RTN2, IGFBP1, CFD,
TENT5A, OSR2, GLRX, EXOSC4, DHRS7, IFI27, ACTC1, SQSTM1, RPS11, AKR1C3, UCHL1, CP, RRAS, STAR, BST2, KRT19, PFKM, POLD4, PLCB3, KIF5C, PBXIP1, CYP1B1, MLLT11, SYT1, MFAP5,
TRAK2, FUT8, TFAP2B, ENO2, IFITM1, NME7, HMOX1, TMSB15A, PAPSS2, TNNT1, DNAJC12, APPBP2, STOM, CHGB, BLVRB, PRSS8, FLNA, SCPEP1, L1CAM, EPHX1, UCP2, NRIP1, MAN2B1, POR, NKG7,
CCNG2, MFAP2, FRZB, CSRP1, FADS1, FOXO4, YPEL5, TBC1D9, PECR, GULP1, CEBPA, AQP3, STC1, PLXNB2, PLIN2, GNAI2, ADAMTS1, DDIT4, TFPI, GPX3, SNAI2, GDF15, PCSK1N, SDCBP, RBKS,
KDM5B, KLHL9, SYNGR3, STON1, OBSL1, AMDHD2, IFIT1, ALDOC, SFXN3, ABCG2, SLC26A2, CD55, IGFBP6, MVP, CPVL, SLC67A1, CTSA, TNFSF10, CCN5, TXNRD1, NMNAT2, AKAP12, SERPING1, GSN, NDRG1,
ALDH3B1, MXI1, CDKN1C, CDKN1A, SST, ISG15, GNS, HGF, JAG1, PDCD4, GRN, HEBP1, PRAF2, B4GALT5, CSF1R, SERPINA5, RHOBTB3, TMEM135, ADGRE5

Down-regulated or lower (104):
ADI1, ALDH5A1, ANP32B, ATAD2, ATF5, AUTS2, BTG3, C2CD5, CCNA2, CD34, CDC20, CDC45, CDK1, CENPU, CHI3L1, CHIC2, CKS2, COL1A1, COPS3, CRELD2, CXADR, DCK, DDAH1, DNAJC9, DSCC1,
DTL, DUSP2, DUT, EIF5, FABP5, FOXM1, GINS1, GINS2, GINS3, GJA1, GRWD1, H2AX, HELLS, HMGB1, HMGB2, ICAM3, IFRD2, IGL, IL1RN, IRS2, ITGAE, KANK1, KLK10, KRT16, KRT5,
LIG1, LMNB1, LTF, MAD2L1, MCM2, MCM4, MCM5, MCM7, MKI67, MSRA, MYBL1, MZB1, NAXD, NNMT, ODC1, PARVB, PCBD1, PCNA, PDE4D, PHF11, PHKA1, PLK1, POLE2, POLE3, PPIF,
PRPF4, PSMG1, PTBP3, PUF60, RAD51AP1, RCAN1, RFC3, RFC5, RGS1, RRM1, SCUBE2, SERPINA1, SLC16A1, SLC7A11, SMC2, SPARC, SPINK1, SPRR3, SRSF2, SRSF7, SUV39H1, TMEM158, TMPO, TOP2A, TRIP13,
UBE2A, UBE2C, VEGFA, ZWINT

Set: LJP008 MCF7 24H-pracinostat-0.37
